Elimusertib hydrochloride_Panc 03.27
Homo sapiens, Harmonizome dataset Tahoe Therapeutics Tahoe 100M Perturbation Atlas

Elimusertib hydrochloride perturbation in Panc 03.27 cell line (Tahoe Therapeutics)

Set type: drug perturbation
Association: gene-drug perturbation associations by differential expression of gene following drug perturbation
Measurement: gene expression by RNA-seq

Increased expression (100):
ZSWIM6, RNF213, INTS6, HIVEP2, HNRNPA1, RIMKLB, PPP1R15A, HERC4, LMO7, MYO1E, PARP14, ABTB2, AGAP1, MX1, VEGFA, MYH9, EIF2AK2, SOX4, IFIT3, PABPC1, C3, DSPP, SPTAN1, SP100, EXT1,
KRT19, LOC102724023, IFIT2, MX2, RSAD2, FAM107B, IFIH1, G0S2, APLP2, TNFAIP2, KRT18, PLSCR1, RIGI, IGFBP3, CANX, FN1, ZC3HAV1, BAZ1A, FLNA, TNFSF10, NR3C1, AKAP12, EPSTI1, TACSTD2, HSP90AB1,
IFIT1, DLGAP4, SVIL, SH3KBP1, ZHX2, SIK3, PARP9, BRD2, PLOD2, GOLGB1, ADAMTS9, HDAC9, TLE4, TIMP2, TGFB2, IFI44L, MUC16, TJP1, WWC1, JARID2, SYNE2, PSEN1, P4HB, PLEC, ASS1,
PHLDB2, SEPTIN9, H2AC6, DTX3L, CLDN1, CFB, BACE2, CRIM1, SYT14, SOX9, TBC1D8, ARIH1, KYNU, CDPF1, STC2, BMPR2, ERBIN, CTBP2, SLCO3A1, SOD2, SQSTM1, MYH14, FMNL2, NCEH1, GULP1

Decreased expression (100):
GAPDH, GPRC5A, FAM3C, ITGB1, ANXA2, SMC4, FUT8, NRIP1, LAMA4, TSC22D2, HIF1A, TOP2A, ITGA2, EMP1, RUNX1, HSPA5, ANLN, DCBLD2, ECT2, NDRG1, AHNAK, RPL35A, DIAPH3, MKI67, HMGA1,
ERRFI1, TMSB10, DSG2, TMEM123, LOC112694756, OSBPL3, EPS8, RTN4, RLF, DLG1, LDHA, SMURF2, CDCP1, HSP90B1, RBM39, WSB1, MBNL2, ARHGAP29, TM4SF1, DEK, EGR1, WDR45B, SYNGAP1, PTMA, RPS24,
SMYD3, ARL6IP1, ZFAND3, NAMPT, RNF19A, KRT8, PTPN14, NF1, TXNRD1, TOP1, OGA, GOLGA4, FOSL1, CAV1, RPS25, RPS19, KDM3A, MIS18BP1, CENPF, EHF, ASPH, SLC25A36, PTK2, TPT1, ZDHHC20,
RPS21, ATP11B, RASA2, RAD21, MARCHF6, PPP2CA, RPL37A, EPCAM, POLR2A, ANKRD10, MAP3K2, S100A6, PGK1, AFAP1, ITGA6, AP3B1, CD44, ITCH, NEK7, TFG, KIF5B, SBF2, HIVEP3, OSMR, HLA-C
